# ATXN1L

Organism: Homo sapiens
Source: CM4AI KOLF21J CRISPRi Gene Perturbation Atlas, Harmonizome

Up-regulated genes (217):
PNMA3 SPMIP10 PXT1 FAM240B COL7A1 MYLK2 SMARCA1 SERPINB5 PSEN1 ZNF723 GJD3 KCNK7 MNX1 NCR3 URAD EZHIP SIGLEC1 H3-5 TCF19 PHF1 SESN1 MEMO1 APOC4 CD274 SEC23B
GRM6 OR2T12 DMP1 ALOX5AP LRRC52 WDR83OS C8orf48 WNT16 NUTM2B FAM163A IL37 RBP4 APOA5 PLEK2 NRN1 LOC122526780 KRT80 MAL ICAM4 A3GALT2 TDRD9 PECR PBX2 TNR PRKAG2
CD53 ANKRD40CL ZNF879 ATG5 ST6GALNAC1 ANKS3 CLEC20A SLC9A2 CCDC171 ATP9B NPPA PRR29 IFNGR1 TG ICAM2 CIMAP1C OAZ3 SMIM35 ABCG8 KRT40 H4C12 PORCN SRD5A2 PIWIL1 GDAP1L1
OR2L2 RPS6KA3 ZNF843 EIF2S3B N4BP2L1 FBXO17 PI16 SPCS3 PNLIPRP1 RBM34 NUPR1 TCP10L UBXN2B SLC39A12 DNAJB14 OR10A2 SLC4A1AP STRIP2 ST6GALNAC5 APOBEC1 ENTREP2 OTOP3 OR51L1 SLC17A7 POU2AF1
TEKT5 KCNJ9 ARHGAP15 ROM1 FBXO39 LIPK MIX23 SERPINA5 AQP1 TMEM45B PTPRK SRPK3 TRERF1 SPATA9 CSF1R KIF2B IFNE PCDHB4 NRSN1 H1-8 BPIFB4 MIOX TMEM212 MGA GRHL3
SLC7A4 RNASE9 TRIP10 ALOXE3 TRPM5 COL2A1 ARSH SFTA2 DEPDC1 EPHB3 RXFP3 SSTR1 ABCD2 FRMPD3 IZUMO4 PTGDS SAAL1 PCDHGA11 TEX30 TMEM176A PNMA8A GLOD5 CHAD CPB2 PPFIA4
AIM2 CAPN14 RGS7 ROPN1L ZFHX3 PPP4R2 MAJIN CABP2 PLA2G1B MBOAT4 SMIM38 ZEB2 ALPK2 NT5C1A ORAI1 CLDN22 PABPC1L2B VCX3A CYP1B1 LHFPL7 SLFN12L KCNA2 PRDM13 MUC6 SCARA5
DMRTA1 PCDHA3 DENND2D DEFB109B PRKAG1 NOM1 OIT3 FOXD1 IL5 ZFP91 TDP2 XPNPEP2 CXorf65 RSPO1 ZP1 CYP26B1 ITGA8 EDN2 C22orf31 BSPH1 ZNF302 TMEM132C TRIM74 AGR3 LVRN
RTL9 ST6GALNAC2 ABCA8 PCDHB10 ANGPTL6 CAMK2B CCDC154 GJA3 SLC5A7 NLE1 DOK2 GOLGA7B SPAM1 PLEKHS1 IER5L RGR GJB1
